Organism: Homo sapiens
Source: Harmonizome dataset LINCS L1000 CMAP CRISPR Knockout Consensus Signatures
Set type: gene perturbation
Association: gene-gene associations by differential expression of gene A following perturbation of gene B
Measurement: gene expression by L1000 assay

Increased expression (250):
HSPB1, GAPDH, G0S2, PLOD2, ZFPM2, PLN, HSPA1A, CILP, FILIP1L, GNG11, PPARG, ROBO1, FHL1, TOX3, CCN2, TSPYL5, H1-0, EIF5A, PRKAR2B, IL1RN, FST, TFPI2, EIF2AK3, MAOA, NPEPL1,
HSPH1, PDLIM3, SEMA3C, LYST, COL4A5, ENAH, AMIGO2, FBLN1, PAN2, EFEMP1, ALOX5, C7, RPL10, EGR1, P4HB, PFKL, CSRP2, ATP2A2, PILRB, PDHX, GOLGA8A, PDZRN3, MPDZ, AKAP12, PLIN1,
ACSL1, PLEK, GATA2, IGFBP5, PBX3, CTSH, CDKN1A, PRP4K, WDFY3, PTGIS, CFD, LEF1, RNF167, SAMD4A, CPE, PNN, AEBP1, IL1B, ASPN, TJP2, ADIPOQ, MX1, UPF3B, DES, NIBAN1,
BMP2, GALNT7, DNAJB2, BAG3, RORA, NID1, CUX1, STK26, LYZ, FUT9, DIPK1A, HACD3, CD36, TARDBP, TBX3, MFAP4, VCAN, DST, ACADVL, GABBR1, PSCA, TBC1D8, HSPA2, CYFIP1, PLTP,
PLS3, ADH1B, DPT, CNPY3, SQLE, NPC1, MCM2, GARS1, CITED2, TM7SF2, PIH1D1, GPRASP1, MYO6, MYH10, GNA11, NAV2, LONP2, GSDME, SULT1C2, ESRP2, FAM193B, PIEZO1, BTG2, GRN, ALDH1A3,
SYNE2, ARMCX1, DVL3, DSE, PLXNC1, INA, CD27, ATP2A3, CHFR, DEPTOR, PPL, C2CD2, LSR, GNAS, UFM1, HMG20B, IFI44L, NINL, LAIR1, HGF, VWF, NAV3, DDIT3, AOC3, AGR2,
LOXL1, SERPINB2, STK10, GKN1, XIC, CNTN1, TNFRSF21, RBM26, NID2, ITGA8, IGFBP2, ISL1, INTS3, GATA6, HSD17B6, ACTN1, VPS4B, CTSA, ADRB2, MMP9, CXCR4, PEG10, FOXF2, FABP4, YTHDC1,
NPY, SFRP1, PXDC1, BASP1, DEGS1, SOX15, MAPK10, PMM2, TCEAL9, CHST15, SRPX, FCN1, NBEA, INPP5A, SORBS1, AP3D1, ECM2, SPEN, HTRA1, CCND2, CMAHP, MORF4L2, HNRNPH3, USP48, MAPK1IP1L,
DGKA, MEIS2, ADGRF5, ACSL3, USP13, NXN, SLC25A4, BAZ2A, ECHDC2, ARHGEF28, FOSB, STAB1, PRPF8, MLLT11, TBC1D4, PER3, TACC2, RGS5, AKAP9, DSG2, ZMIZ1, TBC1D9, PAPOLA, HIP1R, CCNL2,
ZCCHC14, BLNK, THOC2, MITF, CXXC1, NAA16, PXDN, REC8, PLAU, CALD1, CHMP4A, COL6A3, CLUH, GNB2, PSMD2, TCP1, ADAM9, COL10A1, FAM13A, CCNB1, USO1, PERP, ADGRG6, DUSP6, USP3

Decreased expression (249):
MMP1 FABP7 PROM1 MMP3 PODXL SELENOP FCGBP TCTA FOLR1 AKR1C3 NNMT COL9A3 ANPEP NPR3 ADO NTRK2 PDZK1 SLC1A1 SPINK2 MAP7 PRKD3 TNFAIP6 SPRED2 AREG RNASE1
PDZK1IP1 RPA3 POSTN NAT1 OLFM4 SCGB2A1 DDX10 REEP5 BBOX1 DMAC2L LTF CEACAM7 CRIP1 GPX7 PLAT RHOH TSPAN6 TOX FGFR3 NEBL S100A9 ALOX5AP CFB CHI3L2 CREM
ADAM10 DENND1B IGFBP4 KRT17 PEX2 CYBRD1 ACE2 ORM1 NDFIP1 GGH MSLN KRT14 DYNLRB1 TRAF5 STK17A GNA13 PMP2 TMEM158 GPM6A TRAPPC4 CLCA4 PLPP3 SPP1 RUBCNL PCK1
FAM107A ENPP1 MUC16 PDE4B MBNL2 HAT1 SLC22A4 ZW10 EGR2 FAM30A EEIG1 NCK1 CRYAB KYNU TPM4 RRAS2 CHEK1 RELB SOX9 EDN3 SGPP1 EIF1AY TFF1 EMP3 SELENBP1
PLK1 TP53I3 TBC1D31 P2RX5 PIP5K1B ACAT1 CASP10 BLTP2 GRAMD4 HMOX1 AZGP1 GSTP1 SLC67A1 NES AMD1 TSPAN3 MALL ZNF226 STC1 LEPROTL1 TSC22D1 SCRG1 CHI3L1 SLC26A3 SERPINB4
FBLN5 CD74 HMBS YWHAH IFI27 PNMA2 NHERF1 FRS2 FZD7 IFITM1 NAPG ERBB2 ZNF580 SOSTDC1 SLC35A5 CPNE1 GPR18 PI3 COPS7A GLCE SCAND1 AUTS2 AASDHPPT CCND1 STT3A
TEX30 ALPL GZMB COX7B SCGB1D2 SPA17 TTYH1 RNF19B SERPINA3 SCGB1A1 GLIPR1 BCAT1 RAB8B MAPK1 ATP5MG CLEC2B TIMM8B EXT1 STK17B COMMD10 CLIC5 SRGN TARBP1 SORD RDX
CLCN3 IQGAP2 UGT2B28 ZIC1 THYN1 GPA33 ACOT13 UAP1 CLCA1 GOLT1B GSTK1 LMBRD1 SLPI PLAAT4 ICAM3 PLP1 GRHPR AKAP7 NDC1 AK1 NOTCH1 GRIA2 FMO1 ANXA1 ATP1A1
PLGRKT DEFB1 GABRP DAXX HOXA10 ENPP2 USE1 KLHL7 GPM6B GCG THY1 NAMPT SLA CXCL6 ETFB TCN1 OLFML2A FABP1 MS4A12 PCSK1 PIP PPA1 DCTN6 ERF PUS3
S100A7 ALDH5A1 ADGRG2 FEM1C SESN1 CCDC90B BHLHE41 SLC39A6 DOK5 SLC4A4 ERGIC3 PRNP PSAT1 PEBP1 DPAGT1 STOM YWHAE MUC4 LINC00623 TAF9B CD58 HACD2 CRP OPHN1

Gene set: MMP13
matrix metallopeptidase 13. Proteins of the matrix metalloproteinase (MMP) family are involved in the breakdown of extracellular matrix in normal physiological processes, such as embryonic development, reproduction, and tissue remodeling, as well as in disease processes, such as arthritis and metastasis. Most MMP's are secreted as inactive proproteins which are activated when cleaved by extracellular proteinases. The protein encoded by this gene cleaves type II collagen more efficiently than types I and III. It may be involved in articular cartilage turnover and cartilage pathophysiology associated with osteoarthritis. The gene is part of a cluster of MMP genes which localize to chromosome 11q22.3. [provided by RefSeq, Jul 2008] (NCBI Entrez Gene Database, 4322)
Link: https://ncbi.nlm.nih.gov/gene/4322
